STK3 knockdown 96h A375
Homo sapiens, Enrichr library L1000 Kinase and GPCR Perturbations

Set type: genes differentially expressed after knockdown, knockout, mutation or overexpression of the named gene
Resource: https://clue.io/

Up-regulated or higher (300):
ELOA2, PDE6B, ADAMTS8, ADGRL3, NEU2, ABCC8, OR2B6, PPP1R37, TEX12, RAB7A, LGI2, ILK, MYL6, NCOA3, ANKRD40CL, ANKS1B, NRXN2, MAPK8IP3, GPR45, NISCH, GPR37L1, FLII, TNP2, IL36R, ZIC4,
TJAP1, DNAAF8, RAMP2, WDR1, TMSB4Y, SPI1, S100A5, LOC57399, EHD1, ALOXE3, RAPSN, PRAMEF12, PIK3R3, H3-4, SMAD6, VIM, PPP1R17, GEMIN7, ADAMTS6, PHLDB1, GARNL3, GP6, FLRT1, ST3GAL5, SLITRK2,
S100A6, FSCN2, GLRA1, COL19A1, MED25, ARFGAP2, SEMG2, PXN, DDR1-DT, PCDHB17P, ZNF614, PLA2G2F, GLI2, SLC12A4, CDC42BPA, GNAT2, MVP, NAV3, KDM4A, PGK2, ZNF355P, PKNOX2, HEXA-AS1, RUSC2, TEDAR,
TMSB10, DOCK9, POFUT2, EPHA3, ANKRD53, PPIA, TLL1, TEK, KPLCE, HHIPL2, CHP2, MSX2, CASS4, ARHGEF17, IDUA, BLCAP, CAPN1, RAD21L1, AZGP1P1, NRIP2, DCLK2, FLJ11292, OR7C1, KNL1, GDNF,
HTR7, RPS6KA6, ZNF254, SAFB2, PAX8, WSCD2, EPN2, NFKB2, AKAP6, LDHB, LINC00588, SEC24D, LPAR2, ZNF682, PLOD3, GSG1, TRPC4AP, CFAP410, ABTB2, SP3P, SLC9A1, POU2F3, AOC4P, ZKSCAN4, BTN2A1,
LMX1B, MYT1, DCTN1, MYF5, TAF7L, SPATA31F2P, CTDSPL, ALX4, DRD3, MCFD2, WHR1, PPFIA2, LY6G6E, CHAD, IBA57, KRTAP9-9, CARD10, ALAS1, PCDH11X, NACA2, KCNJ9, NPHP1, SPP1, VCPIP1, ZNF440,
BMP3, ARSD, NECAP2, RNF32, HNF4G, KIF26B, LPAR4, FGF8, LAPTM4A, FOSL1, TP53AIP1, PCYT1B, TRAV8-3, PAPOLB, TBC1D29P, SMG7-AS1, MRPS18A, PHAF1, GRM7, COPB1, VENTXP1, ZNF768, SLC26A1, PRDM9, IFNA6,
NEU3, ZNF550, APBB2, NMNAT2, FUT9, C6orf47, NOVA2, KIF3C, MYH14, PYGO1, CNTNAP3B, ZNF10, MAML3, PLD2, TTLL3, ZNF81, LOC220077, MYO15B, ITSN1, FLJ21369, APC2, LOC284244, LAMB4, SEMA3E, DOCK5,
SOCS3, CDC14A, DLC1, MYO1A, GNG3, PLA2R1, GPR4, APOBR, DHDDS, SIGLEC6, FOXE3, PCDH1, ZNF442, PI4KB, CACNA1G, NEUROG3, TRPC2, RAB40A, KCNAB1, MMP16, KHSRP, GNAO1, HNF4A, RLBP1, TMEM238L,
JAK3, STAM2, ERC2-IT1, ACOT11, RBMS3, SLC52A1, KDM6B, TFE3, PSORS1C1, F2RL2, GRIA4, MR1, GRIK2, RARS2, PTH, ZBTB22, MTNR1A, MAPK7, P2RX2, NCOR1, CXCL2, SMPD1, KDM5B, PPP1R14D, PDE12,
FFAR3, PDHX, KLHL1, RBFOX2, RFX3, EFNA5, SNX13, ID2B, UBR4, ULBP1, CMA1, DAB1, CCDC87, SQSTM1, MC3R, TTC22, CHD9, OR12D2, GLP2R, HES1, IGSF9B, FNDC11, KCND2, PCDHB11, CDHR5,
NAG18, POU3F3, IFNA8, ST8SIA2, CPLX2, AHCYL2, CPTP, PPIAL4A, OR2F1, KCND3, ADRA1A, LOC100130741, LRRN2, GNG13, PCDHA2, SEMA3D, H2BC14, GNA11, MED16, LOC100294145, GTPBP10, TSKS, PARVA, PRDM16, NCAM2

Down-regulated or lower (300):
CYREN CINP SLCO1A2 MAPK11 NFX1 SPINT3 TMED10 TMEM109 COQ3 MED14 HAUS5 H2AC4 NOC2L RPL6 SMARCC1 EXOSC2 RPL30 ICMT GPR75 LARP4B RPS10 ATP2B3 CC2D2B TFB1M DDX46
WDR62 GPN3 MKS1 C14orf93 RPLP1 RPL32 TMEM209 DCAF7 GTSE1 GEMIN6 MCPH1 UCP3 RPSA ARIH2 TAS2R16 FHL3 ATG16L1 RNF41 CCNF AUNIP CEP85 ZBTB40 CHAF1B NOL10 DAG1
DTNB RPL21 TBPL1 RPS23 SUV39H1 C16orf95 COASY MNAT1 TOP3A TFDP1 OR10J1 ODAD2 WRAP73 ATXN8OS RAD51 ALG6 BRCA1 ORC3 DDX28 MBD2 EDRF1 AAAS PARP1 CABP5 SLCO5A1
C3orf36 SRSF1 CGGBP1 TSPY1 TRAIP JPT2 EFCAB11 PIGP RPS14 SARDH KRT84 OR52A1 INTS14 RPS15 NRF1 ACTR8 GTF3C5 PPARD OR11A1 C1QBP RPL39 NCAPD2 FEN1 TAS2R4 COMMD4
NUP188 NUP205 RPS18 MAP7D3 RPS24 EP400 RPL34 MRPL19 ARHGAP1 SMIM8 B3GAT3 DRD4 KCNA2 KRT37 RPS13 RAD51D DUS2 DSCC1 NKRF HCG4B OR2J3 CRISP1 PRCP SPAM1 PATZ1
DHX34 CAMSAP1 ECH1 R3HDM1 PDE11A DDX51 EMC1 UBE2C WRAP53 ALG3 ATP5MC2 ERCC8 MTNAP1 SOX2 C6orf15 GGA3 RFC1 SMO FAM120C SRRT TAF1 DPH5 TAS2R13 LSM4 KHDC4
DNAJC9 MED18 EXTL3 UBOX5 IL21 CDT1 TFAM GLE1 NACA ATG4B BTN2A3P RREB1 ASH1L RECQL5 ATAD5 RPL24 USO1 CDC40 MCM10 OR7A5 CREBZF GTPBP3 H2AC16 RBM19 SHMT1
LINC00474 PRKAA2 CDK4 KCNA4 CIITA SHOX FBXO21 GEMIN2 RPS29 RRP9 TAF4 POLQ CDC25A RPA1 HMGXB3 MED27 GFM1 TRIP13 PRKCSH LINC00115 EIF4EBP2 HLCS CHAF1A SNAPC5 CEP41
NR2C1 ADI1 UTP20 E2F1 GPX5 RPL23A TIMELESS PSMB1 TSFM AMOT PKMYT1 ZFP64 RNF31 PAICS SLC22A14 ZNF287 TXNL4A USP22 KCNQ3 S1PR2 TIAM2 NCR1 ATP6V0A2 CASP8AP2 LOC100129250
KCNH4 RPL27 EEF1G IARS2 PRIM1 ELSPBP1 RPS27 MYCBP RUNX2 SPACA1 NCLN MRPS16 CIAO1 XYLB KLHL18 CTAGE1 NEMP1 BRF1 CRHR1 COX15 DHODH GNPDA1 GAPDH MIS18A OSGEPL1
NUP88 STAMBP TBP ADPRH THTPA HMG20B NCAPH OR2S2 PPP2R1B RFC3 OR7A17 NEURL1 TEDC2 KCNIP2 NEUROD6 RPL7 SGF29 NCAPH2 FANCA WDR48 VAC14 DDX18 LOC100131510 NGDN USE1
INPP4A POLE UTP11 CRYBB2P1 TRPV5 SLC39A9 CHEK2 LBR ABI2 FN3K DHX57 PDCD2 ZNF839 KIR3DX1 BIRC5 GUCA1B SLC17A2 RPL41 PCDHGA9 IKZF2 TCOF1 RPS15A RPL7A AURKA HDAC6
